ZNF517
Homo sapiens, CM4AI KOLF21J CRISPRi Gene Perturbation Atlas, Harmonizome

Up-regulated genes (213):
KCNK4, FUT3, MT4, PRICKLE4, TNFRSF19, LRRC45, MCHR2, BTG3, PRDM16, CLEC14A, FYB1, MOV10L1, TOMT, HORMAD1, HSF4, IGFL4, IL40, PPIAL4H, CERS4, HMGB4, TFF2, PTGDR2, SETD9, TYROBP, FAM222B,
TBX1, CHRDL2, CXorf58, RETN, TMEM212, RSBN1L, LY6S, DMRTB1, GALNTL5, SRL, FBXO40, GATA6, HAPSTR2, AMER2, ADAM18, DSG2, TNNI2, FBXO47, TRPV6, TMCO2, GLOD5, RIMBP2, MS4A4E, LACTBL1, GNRH2,
POU2AF1, KCNA2, DLX4, TRAF3IP3, OAS1, H1-8, MAGEB17, COL22A1, MAMLD1, DEFB124, NDP, TMEM275, FUOM, WFDC10A, ABCC9, C7, MMP20, ZNF396, BOD1L2, LRRC70, ARMH2, CBX1, CHRNG, OR2A7, MAGEA12,
GPAT2, MSMB, NPIPB9, GCN1, TAF9B, EOMES, SEC22A, CHRM1, MAB21L2, MBD3L3, C1QL2, ABCC12, CMPK2, ACCSL, MS4A6E, RNF125, C11orf91, MYO7A, THBD, EGR2, NFE2, GOLGA8N, CDK1, HLA-DQA1, LY6G6C,
PGR, FABP1, FAP, OR2A1, MMP10, TTPAL, KLK7, IMPG1, CHEK1, TBC1D10C, PAX3, NBDY, TPPP, S100A3, FOXI2, ARHGAP36, PCDHB8, LIX1, GARIN6, NIBAN3, SLC35A5, ZAR1L, MISP3, SIRPG, ITIH2,
CYP8B1, IGFL2, CLDN34, SPDEF, INSM1, OR14J1, CCDC179, TCP11, ANXA13, CBLIF, LMOD2, FGG, GOLGA6B, LURAP1L, DERPC, TAS2R39, MMP13, ARIH1, DYNLT3, ZC3H12D, ITGBL1, SRGAP1, OSR2, ID1, KRT40,
TOLLIP, FOXA2, CACNA1S, FAM177B, TAFA1, YIPF7, HGD, CLCA4, TBC1D21, BTBD16, CREB3L3, FNDC10, ANKRD55, NFILZ, CCL27, BECN1, TMIGD3, PDE7B, NPFFR1, PCDHGA4, IL17RC, BSND, SBSN, ZNF813, SPX,
CD80, GPBAR1, SUN3, FAM90A26, SPINT3, TCIM, XKR3, REX1BD, OSTN, RALB, PRELP, ASB5, SPACA3, UGT2B7, ITGA10, EOGT, CYP26C1, ITGAX, CHI3L2, PTGER2, RAB6C, KLRC1, ARL13A, C3orf22, HUNK,
MGAT4B, KCNK7, IL31RA, CPO, CNTN6, MSMP, PGPEP1L, BTNL2, TLR5, HP, OR51B5, PRSS54, OR4F17
